EPHA6 knockdown 96h A549
Homo sapiens, Enrichr library L1000 Kinase and GPCR Perturbations

Set type: genes differentially expressed after knockdown, knockout, mutation or overexpression of the named gene
Resource: https://clue.io/

Up-regulated or higher (300):
ABCD1, ADGRB1, AFAP1, AGAP2, AKAP13, ALDH1B1, ALOX12P2, ANGPT2, ANKRA2, ASMTL-AS1, ATF3, AVPR2, B3GALT2, B4GALT1, BARX1, BIRC3, BSPRY, BTN2A3P, C10orf95, C1QTNF1, C5AR2, C8B, CACNA1F, CACNA1G, CACNG3,
CCDC121, CCDC30, CCL27, CCNK, CDADC1, CDKL5, CDX1, CER1, CHAT, CHCHD3, CHRM4, CLCN7, CLDN7, CLTCL1, CMKLR2, CNTFR, COL11A2, COQ9, CPLANE2, CPTP, CREBL2, CRKL, CRTAC1, CRTC3, CRYBG2,
CRYGA, CSNK1E, CTLA4, CTSS, CUL3, CX3CR1, CYP2U1, CYP39A1, DCAKD, DEPDC5, DGCR6L, DHRS12, DIO2, DLGAP4, DOK2, DOP1A, DRD3, DSC1, DTNA, DTX3, DYRK1A, ECE1, EGF, EHF, EMX1,
ENTPD2, EPHA1, EPM2A, ERN1, EXD3, EXOC5, EXTL1, FAM131A, FAM30A, FAM3A, FANCE, FGF16, FGF23, FGFR2, FJX1, FLG, FLT3, FOXK2, FOXL1, GAB1, GABRR1, GADD45G, GAPDHS, GCNT1, GGTLC2,
GNL3LP1, GNRH2, GPR27, GPR32, GPRIN2, GPT, GTF2E2, GTPBP1, GUCY1B2, H1-10, H2BC11, H4C13, HADHB, HCG9, HGC6.3, HHLA1, HMGA1, HOXA3, HOXA6, HOXB1, HRH3, HS6ST1, HTR2C, IL2RA, IMPG2,
IRAK3, IRGQ, ITPKA, JAK3, JCAD, KCNA5, KCNB2, KCNJ14, KCNQ1DN, KIF3B, KLHL22, KRT5, LAMB4, LGALS13, LIG3, LILRA3, LOC100130741, LOC100506935, LOC440792, LORICRIN, LOX, LPL, LTF, LYPLA2, MAP3K13,
MAPK4, MAPKAPK5-AS1, MAPRE2, MAS1, MCAM, MCF2L-AS1, MEAF6, MED25, MIER2, MMACHC, MMP17, MRM1, MRPL41, MSX2, MTOR, MUC8, MUS81, MYBPC3, MYLK3, NADK, NBR2, NEBL, NECTIN1, NEUROD6, NOC2L,
NOX1, NPAP1, NPEPL1, NPR1, NXN, OR2F1, OR2H2, OR3A2, OR7E19P, OSBP2, OSBPL7, OSM, OXCT2, PACRG, PALMD, PAX1, PDE1B, PDGFB, PDX1, PI4KA, PIGN, PIGZ, PLA2G2E, PLA2G5, POLH,
POU6F2, PPEF1, PPIL2, PPP1R16B, PRDM13, PRKCQ, PROP1, PRR15L, PRX, PSPN, PVT1, RAD50, RALYL, RAPGEF4, RARA, RASSF8, RBBP9, RBM6, RFX3, RGS6, RGS7, RIMS2, RNF24, RNF31, RNFT1,
RPL35A, RPL7, RPS17, RPS28, RSPH14, RSRP1, SCAPER, SCN2B, SEMA3F, SEMA4F, SEMA6A, SHBG, SLAMF8, SLC10A2, SLC25A12, SLC26A1, SLC28A2, SNN, SNX13, SP100, SPINK4, SSBP2, SSPN, ST3GAL2, ST6GALNAC2,
STX6, TAC3, TAF1C, TBC1D22B, TBC1D2B, TBC1D30, TBCA, TBX1, TBX6, TCEAL4, TCP11L1, TDRD1, TJP3, TLK2, TMPRSS6, TNFSF11, TNP1, TNS4, TP53AIP1, TP53BP2, TPRA1, TRAPPC13, TRBV10-2, TRIM23, TRIP11,
TUB, TXNL1, U2AF1, URB1, VPS45, VPS52, XDH, ZBTB43, ZBTB6, ZBTB7B, ZC3H14, ZCCHC14, ZFHX2, ZIM2, ZKSCAN5, ZNF154, ZNF214, ZNF225, ZNF302, ZNF408, ZNF586, ZNF614, ZNF682, ZNF771, ZNF835

Down-regulated or lower (300):
DNM1, LGALS2, ANXA4, GTF2A2, SFT2D2, PANK4, PLK4, RPL39, GORASP2, SNRPC, TAF12, CLTB, TNPO3, PRR3, RDH8, METTL13, PCBD1, YARS2, IFI35, H3-4, PSPC1, KANK3, FAIM2, MECR, MATN1,
RSAD1, YBX3, HDAC3, SYPL1, RMC1, BUB1, RLIG1, SNRPB, CDKN2D, GMEB1, GTSE1, TEFM, NONO, PPIA, ESPL1, HUNK, TOMM22, CHRD, GEMIN4, CNOT9, LHPP, MAP7D3, LSM4, RPN1, TBXAS1,
POLA1, BIRC5, KRR1, ZNF22, ITGAE, NRCAM, PPAN, CPAP, PPIH, FOXM1, KIF20B, ROS1, CDC6, IPCEF1, CHMP7, UBQLN3, DTYMK, IFNAR2, TIMM17A, UCP3, TPP2, RMI1, PMS2P3, GPBP1L1, SURF2,
ACSM3, SRSF10, MAP2K2, C11orf21, SKP2, DNASE1, ORC5, PLD1, SQSTM1, GLUD2, COTL1, GMPPA, LOC399904, SETD4, SSNA1, CENPI, RPL29, UBA7, SMC3, GRB2, RNH1, MAP3K12, ZNF484, H2AZ1, SNRNP35,
KBTBD4, PPIC, PRRC1, CYP2C18, TINF2, PRRG2, POLR2L, CKAP2, QPCTL, MTRR, ZGPAT, RANGAP1, PCOLCE, ANKRD26, CYB5A, SLC49A3, GPATCH3, TMEM222, PMP22, DEAF1, ZNF205-AS1, SCAF11, MRPS31, PNLIP, FRG1,
LIMD1, AUP1, ECI2, ADAM20, RCC1, KCNK7, ASPM, CAPN11, VPS26C, GIT2, PAX9, PXMP4, NT5E, ACIN1, TMEM209, SLC25A38, MADD, IL1RAP, GANAB, NOL11, BORCS8, NME1, LAMA1, TYW2, IGBP1,
CSTF1, ANGEL2, RAB1A, ARL2BP, MCMBP, TNFSF13, NCAPG2, SKIC8, TJP1, MACROH2A1, ICE2, C14orf93, INTS7, KPNA2, CSRP1, RETREG3, OSGEPL1, PSME4, SENP3, TWF1, PES1, CCDC9, PSMC3IP, LDLR, PSIP1,
TIMELESS, RAD54B, RBMX2, ADSL, CASKIN2, GALK2, IGFALS, SLC19A2, G6PD, SLC18A3, CYLC1, NFE2L1, ACTR8, TRIM66, ZBP1, HAX1, CDC25B, PSMB6, ATRNL1, TFPI2, DEGS1, SYNRG, AGFG1, YY1AP1, SKIC2,
PTPRS, HAUS3, NDUFA8, ZDHHC3, PAK6, C1orf50, TARBP2, PSMD13, CPA2, PRKAG1, PRKAA1, MAPT, APBB1, AMACR, INTS13, C1orf174, POLR3F, MLST8, FBXO21, MCM10, WIPF2, SF3A3, FBXO7, RPS3, REPIN1,
NGDN, ATP2B1, OAZ1, PPIB, COL18A1, SF3B3, PRKRA, BAZ2A, ACAA2, FKBP2, HSPA8, CUTC, GFRA2, RNF144A, NABP2, RAC3, TRMT112, PTPRA, WDCP, YOD1, UTP18, CHD3, SNTB1, SCN1B, SPRR2C,
LPCAT1, TOGARAM1, DEPDC1, USP29, NUP188, SCML2, EMID1, EIF3M, MBD5, MRPL24, BTBD2, FTL, CASC3, NUP37, PARP12, HAND2, HSPB1, ENOX2, CENPA, ARHGAP15, GNG12, NUP155, S100PBP, WWTR1, CDH6,
C2CD2L, CDC23, PSAP, RASSF7, CYTH3, NDUFAF3, TXNL4B, NUDT13, ANXA1, PUS1, SIRAL2, AKAP4, CMTR1, PCBP3, ARMC8, CPLX2, OR7E156P, PPP1R14B, GLUD1, ABCB9, TBC1D10B, ESRRB, MRPS7, PARD3, RPL27
